Set: LJP005 HCC515 24H-PD-0325901-1.11
Species: Homo sapiens
Database: Enrichr library LINCS L1000 Chem Pert
Set type: genes differentially expressed after treatment with a drug or compound
Resource: https://clue.io/

Up-regulated or higher (100):
AAMDC, ADM, ALCAM, ALDH2, ANO10, ASS1, ATP2B4, ATP6V1D, BNIP3, BPIFA1, CAPN1, CAT, CD24, CDH1, CDK2AP2, CDKN1C, CEBPD, CFB, CLIC3, CRIP1, CTSA, CTSB, CYB5A, CYP4B1, DEFB1,
DEPP1, DHCR24, DNAJB2, ERMP1, FGA, FGB, FGG, FLRT3, FTH1, GLUL, GPNMB, GPX4, GRB14, GUSBP11, H2AC6, H2BC5, HMGCS1, HMOX1, HSPB1, IDH1, IFI27, IGHD, IGKV1-5, JCHAIN, JUP,
KLHL24, KRT7, LCN2, MME, MSMO1, MUC1, MVP, MYL9, MZB1, NDRG1, NEBL, NEU1, NUPR1, OPTN, P4HA2, PBX3, PDIA3, PDZK1IP1, PERP, PIK3R3, PLAAT3, PLIN2, POU2AF1, PPL, PRSS23,
RABAC1, RARRES1, RNASE4, S100A7, SC5D, SCARB1, SCD, SCGB2A2, SEL1L3, SELENOP, SH3YL1, SLPI, SPAG4, SYNE2, TACSTD2, TM7SF2, TMEM45A, TOX3, TTC39A, UCP2, VAT1, VEGFA, VLDLR, WFDC2, YPEL5

Down-regulated or lower (89):
- APOBEC3B (apolipoprotein B mRNA editing enzyme catalytic subunit 3B)
- ASF1B (anti-silencing function 1B histone chaperone)
- ASPM (assembly factor for spindle microtubules)
- AURKA (aurora kinase A)
- BIRC5 (baculoviral IAP repeat containing 5)
- CCNA2 (cyclin A2)
- CCND1 (cyclin D1)
- CCNE2 (cyclin E2)
- CDC20 (cell division cycle 20)
- CDC25A (cell division cycle 25A)
- CDC6 (cell division cycle 6)
- CDCA3 (cell division cycle associated 3)
- CDCA4 (cell division cycle associated 4)
- CDK1 (cyclin dependent kinase 1)
- CDKN2C (cyclin dependent kinase inhibitor 2C)
- CDKN3 (cyclin dependent kinase inhibitor 3)
- CENPE (centromere protein E)
- CENPU (centromere protein U)
- CKLF (chemokine like factor)
- CLC (Charcot-Leyden crystal galectin)
- CXCL1 (C-X-C motif chemokine ligand 1)
- CXCL8 (C-X-C motif chemokine ligand 8)
- DKK1 (dickkopf Wnt signaling pathway inhibitor 1)
- DLGAP5 (DLG associated protein 5)
- DTL (denticleless E3 ubiquitin protein ligase adapter)
- DUSP4 (dual specificity phosphatase 4)
- DUSP5 (dual specificity phosphatase 5)
- DUSP6 (dual specificity phosphatase 6)
- DUSP7 (dual specificity phosphatase 7)
- EMG1 (EMG1 N1-specific pseudouridine methyltransferase)
- ETV1 (ETS variant transcription factor 1)
- ETV5 (ETS variant transcription factor 5)
- EVI2A (ecotropic viral integration site 2A)
- EZH2 (enhancer of zeste 2 polycomb repressive complex 2 subunit)
- FKBP14 (FKBP prolyl isomerase 14)
- FOSL1 (FOS like 1, AP-1 transcription factor subunit)
- FOXM1 (forkhead box M1)
- GDF15 (growth differentiation factor 15)
- GINS1 (GINS complex subunit 1)
- H2AX (H2A.X variant histone)
- HJURP (Holliday junction recognition protein)
- IER3 (immediate early response 3)
- IFRD2 (interferon related developmental regulator 2)
- IGF1 (insulin like growth factor 1)
- IL13RA2 (interleukin 13 receptor subunit alpha 2)
- JADE2 (jade family PHD finger 2)
- KIF14 (kinesin family member 14)
- KIF18B (kinesin family member 18B)
- KIF20A (kinesin family member 20A)
- LPAR1 (lysophosphatidic acid receptor 1)
- LYPD1 (LY6/PLAUR domain containing 1)
- MAD2L1 (mitotic arrest deficient 2 like 1)
- MAL (mal, T cell differentiation protein (MAL blood group))
- MCM10 (minichromosome maintenance 10 replication initiation factor)
- MCM3 (minichromosome maintenance complex component 3)
- MELK (maternal embryonic leucine zipper kinase)
- MTHFD1 (methylenetetrahydrofolate dehydrogenase, cyclohydrolase and formyltetrahydrofolate synthetase 1)
- MYC (MYC proto-oncogene, bHLH transcription factor)
- NCAPG (non-SMC condensin I complex subunit G)
- NET1 (neuroepithelial cell transforming 1)
- PAICS (phosphoribosylaminoimidazole carboxylase and phosphoribosylaminoimidazolesuccinocarboxamide synthase)
- PBK (PDZ binding kinase)
- PDE4B (phosphodiesterase 4B)
- PHLDA1 (pleckstrin homology like domain family A member 1)
- PHLDA2 (pleckstrin homology like domain family A member 2)
- PLAT (plasminogen activator, tissue type)
- PPIF (peptidylprolyl isomerase F)
- PRC1 (protein regulator of cytokinesis 1)
- RAD51AP1 (RAD51 associated protein 1)
- RRM2 (ribonucleotide reductase regulatory subunit M2)
- SH2B3 (SH2B adaptor protein 3)
- SLC20A1 (solute carrier family 20 member 1)
- SPRY2 (sprouty RTK signaling antagonist 2)
- SPRY4 (sprouty RTK signaling antagonist 4)
- SRM (spermidine synthase)
- SUV39H1 (SUV39H1 histone lysine methyltransferase)
- TFDP1 (transcription factor Dp-1)
- TMEM158 (transmembrane protein 158)
- TNC (tenascin C)
- TNFAIP6 (TNF alpha induced protein 6)
- TOP2A (DNA topoisomerase II alpha)
- TRIB3 (tribbles pseudokinase 3)
- TSPAN7 (tetraspanin 7)
- TTK (TTK protein kinase)
- UAP1 (UDP-N-acetylglucosamine pyrophosphorylase 1)
- UCHL5 (ubiquitin C-terminal hydrolase L5)
- USP1 (ubiquitin specific peptidase 1)
- YKT6 (YKT6 vesicular SNARE protein)
- ZWINT (ZW10 interacting kinetochore protein)
